Organism: Homo sapiens
Source: Enrichr library LINCS L1000 Chem Pert
Set type: genes differentially expressed after treatment with a drug or compound
Resource: https://clue.io/

Up-regulated or higher (41):
- ABI2 (abl interactor 2)
- ACSBG1 (acyl-CoA synthetase bubblegum family member 1)
- AFF1 (ALF transcription elongation factor 1)
- AK2 (adenylate kinase 2)
- ALG12 (ALG12 alpha-1,6-mannosyltransferase)
- AMACR (alpha-methylacyl-CoA racemase)
- APOC1 (apolipoprotein C1)
- APOE (apolipoprotein E)
- BHLHE40 (basic helix-loop-helix family member e40)
- BUB1 (BUB1 mitotic checkpoint serine/threonine kinase)
- CCR9 (C-C motif chemokine receptor 9)
- CDC14B (cell division cycle 14B)
- CLN5 (CLN5 lysosomal BMP synthase)
- COMMD8 (COMM domain containing 8)
- CTNNAL1 (catenin alpha like 1)
- CYB561 (cytochrome b561)
- DDR2 (discoidin domain receptor tyrosine kinase 2)
- DHRS9 (dehydrogenase/reductase 9)
- DOCK5 (dedicator of cytokinesis 5)
- EI24 (EI24 autophagy associated transmembrane protein)
- FGF5 (fibroblast growth factor 5)
- GNL3L (G protein nucleolar 3 like)
- HES1 (hes family bHLH transcription factor 1)
- HLA-DRA (major histocompatibility complex, class II, DR alpha)
- JUN (Jun proto-oncogene, AP-1 transcription factor subunit)
- L1CAM (L1 cell adhesion molecule)
- NUP133 (nucleoporin 133)
- NVL (nuclear VCP like)
- PPP2R5D (protein phosphatase 2 regulatory subunit B'delta)
- PROS1 (protein S)
- PTPRO (protein tyrosine phosphatase receptor type O)
- RAD50 (RAD50 double strand break repair protein)
- TAF1A (TATA-box binding protein associated factor, RNA polymerase I subunit A)
- VIPAS39 (VPS33B interacting protein, apical-basolateral polarity regulator, spe-39 homolog)
- ZNF839 (zinc finger protein 839)
- ZNF84 (zinc finger protein 84)
- ZNF93 (zinc finger protein 93)
- ZNHIT1 (zinc finger HIT-type containing 1)
- ZNRF4 (zinc and ring finger 4)
- ZP2 (zona pellucida glycoprotein 2)
- ZRSR2 (zinc finger CCCH-type, RNA binding motif and serine/arginine rich 2)

Down-regulated or lower (22):
ACTB, AMD1, ARMC8, BAD, CDC16, CES3, DDX27, DRD1, DUSP3, GFI1B, GPLD1, H2BC5, KLF3-AS1, MYL9, NENF, NR3C1, PRUNE1, STAT5B, TFDP1, TIMM17B, WASF3, ZC2HC1C

Gene set: CPC006 MCF7 24H-BRD-K26664453-10.0
